MYLK2 knockdown 96h HCC515
Homo sapiens, Enrichr library L1000 Kinase and GPCR Perturbations

Set type: genes differentially expressed after knockdown, knockout, mutation or overexpression of the named gene
Resource: https://clue.io/

Up-regulated or higher (300):
ABO, ACACA, ACHE, ACSBG1, ACTB, ADAM15, ADGRB1, ADGRV1, ADRA2C, AFAP1, AGAP2, AKR1A1, AKT2, ALDH1L1, ALK, APC2, AQR, ARHGAP26, ARHGDIG, ARID1A, ARL3, ASPM, ATAD2B, ATP6V1D, ATXN7L1,
BCAT2, BCL2, BEGAIN, BICRA, C2CD2L, CACNB4, CALD1, CBX8, CCNO, CCT8, CDC25C, CDC7, CDCA8, CENPC, CEP152, CEP250, CEP43, CIITA, CITED1, CNNM1, COPS2, COPS3, CRYZL1, CSN1S1, CSNK1G1,
CSPP1, CSRP2, CTBP2, CUL4B, DCTN6, DLX6, DNAH9, DNAJC1, DNM1, DNMT3L, DOCK5, DOK4, DUSP14, DUSP8, ECHDC3, EEF1A1, EIF1, ELSPBP1, EPPK1, ETV3, EXT2, FDFT1, FDPS, FGF18, FHIT,
FKBP4, FLII, FLJ20712, FLRT1, FSHB, FUS, GABARAPL1, GABRA5, GAMT, GCK, GDPD5, GIPR, GLA, GLP2R, GNA11, GNB5, GNG3, GOLGA6A, GPC1, GPR4, GREB1, GRIA3, GRIA4, GRIN2C, H2AX,
H3C8, HABP4, HES2, HGC6.3, HINT1, HIVEP1, HJURP, HMGB3P1, HMGCS1, HNRNPUL1, HPF1, HPS4, HPS6, HRAS, HRH2, HSPA1A, HSPB1, HUNK, IDI1, IFT88, IGH, IK, IKBKE, INPPL1, INSIG1,
IPPK, IRGQ, KANK3, KIAA0087, KLF17P1, KRT34, KRT35, LCMT1, LIMS2, LINC00472, LINC02249, LMTK2, LOC100287483, LOC728855, LRRC23, LRRC3, LRRC42, LYN, MAFF, MAGEA8, MAP3K6, MAPK4, MAPK9, MARK4, MEX3D,
MGAT3, MGAT4A, MIA2, MIPEP, MLL4, MNS1, MRPL40, MRPS18B, MUC5B, MUM1, MYBBP1A, MYT1, NDST1, NEUROD4, NFYA, NHP2, NKX2-5, NOL7, NOTCH1, NPPB, NR2F6, NRIP2, OR10C1, OR3A3, OSGIN1,
P2RX2, PACSIN3, PALLD, PATZ1, PCDHA3, PCDHGA3, PCSK6, PDGFB, PHF24, PIAS2, PICALM, PIERCE1, PIN1P1, PIP5K1C, PITPNA, PKN2, PLA2G10, PLA2G3, PLPPR2, POLL, POT1, PPARA, PPID, PRKRA, PRPF18,
PRPF38B, PRPS1, PRRC2A, PSMA6, PSME2, PTEN, PTENP1, PYCR3, RAD51, RANBP17, RAPSN, RBCK1, RBP3, RECQL4, RFPL3, RGS10, RGS12, RGS14, RHOA, RIN3, RNF113A, RNF126, RNF44, RPL21, RPL23A,
RPL41, RPLP0, RPS19, RPS20, RPS21, RPS24, RRM2, RRP7A, RUBCN, SAP30, SCAMP4, SCARB1, SERGEF, SHMT1, SHPK, SIGLEC15, SKP1, SLC18A3, SLC1A1, SLC25A17, SLC27A5, SMG5, SOD2, SPHK2, SPIDR,
SPRYD7, SREK1, SS18L1, SUMO2, TAF4, TAFAZZIN, TBC1D10B, TBCA, TBR1, TCIRG1, TCL6, TCP1, THG1L, THYN1, TK1, TKT, TLE5, TNKS, TNNI3K, TNRC6B, TNXB, TOMM40, TOP3A, TPM2, TRIM16,
TSC22D4, TSPO, TUBB6, UBAP2L, UBIAD1, UBN1, UFSP2, UGT2B4, UQCRC2, USP22, VAV1, VENTX, VPS39, VPS53, WASF2, WFDC8, YAP1, ZDHHC6, ZMYM3, ZNF124, ZNF16, ZNF44, ZNF629, ZSCAN16, ZSCAN2

Down-regulated or lower (300):
AAK1, ABI2, ACADSB, ACSL4, ACTMAP, ADAM22, AGXT, ANKS1B, ANXA2, AOC2, AP1S2, AP4S1, APOL5, ARAF, ARL2BP, ASCL3, ASF1A, ATF5, ATXN1, AURKC, B4GALT6, BATF, BEAN1, BNIP1, C22orf31,
CAPN2, CAPZB, CBLB, CBY1, CCDC68, CCNP, CD101, CD44, CD63, CDX4, CHRD, CKMT2, CLN8, CMKLR2, CNTN6, COL13A1, COL17A1, COX10, CROCC, CRYGA, CRYGC, CSF2, CSRP3, CT62, CYLD,
CYP2C19, CYP3A4, DCAF1, DEXI, DICER1, DNAJC8, DNASE1L1, DNMT3A, DOLPP1, DUS2, DUSP26, EEF1G, EFL1, EIF3M, EIF4G2, ELAC2, ELMO2, EPYC, EXOC7, EXTL3, EZH1, FBLN2, FIBP, FOLR3, FOXD3,
FOXN2, FRY, GABPB1, GABRG3, GDNF, GHITM, GOLM1, GOT2, GPATCH3, GPN2, GPR12, GPR171, GPR173, GPR39, GRM6, GRTP1, GSN-AS1, GUSBP3, H4C5, HOXB8, IDS, IDUA, IFNA21, IFT38, IL16,
IL21R, INPP1, ITFG2, ITGA10, KCNC2, KCNC3, KIAA1661, KIF21B, KIR2DL1, KRT37, KRTAP5-9, KXD1, LARGE1, LILRA5, LIMA1, LINC00260, LINC00574, LIPC, LOC100507009, LOC647070, LOC730227, LPXN, LRP10, LRRC20, LRRC36,
LRRC8E, LSM12, LTC4S, LY6G6E, LY9, LYZL6, MAGED2, MAGI2, MAMLD1, MANSC1, MAPK13, MARK2, MASP2, MB, MBNL3, MC1R, MEAK7, MECP2, MIA3, MLLT10, MLYCD, MOK, MRPS34, MRTFB, MTNR1B,
MYG1, MYH2, MYH7, MYL3, MYOZ1, NCDN, NCR2, NDFIP1, NDST2, NEU2, NFATC2IP, NOX1, NPHP1, NR1I3, NXPE4, OR12D2, OR5I1, OR7A5, OR7E19P, OTUD7B, PAFAH2, PAGR1, PAK5, PAM, PDGFRA,
PDLIM3, PEX26, PGAM2, PGS1, PHF1, PHLDA1, PI4KB, PIGT, PIK3CG, PIK3R4, PIM2, PKD1P1, PKIA, PLA2G2E, PLEKHA8P1, PLEKHM1, POLM, PPFIBP1, PPIEL, PPP1R12B, PPP1R26, PRDX6, PRELID3A, PRKCG, PSG11,
PSMD2, PSME3IP1, PTCD2, PTHLH, PUDP, PYGM, PYY2, RAB38, RERGL, RGP1, ROBO3, RPGRIP1, RPLP1, RPS13, RPS4X, RRAD, RSU1, RYK, SBF1, SCN9A, SCRG1, SEC22A, SEC61B, SF3B2, SF3B3,
SGK2, SH2D1A, SIGLEC6, SLC15A1, SLC16A10, SLC17A1, SLC25A20, SLC25A42, SLC2A9, SLC5A4, SLC6A4, SMUG1, SNRNP40, SNX29, SOAT1, SOAT2, SORBS2, SOS2, SPTLC3, ST8SIA4, ST8SIA5, STK25, STN1, STX1A, STX2,
STXBP2, TANC2, TAOK3, TBC1D22B, TBC1D2B, TBL1Y, TECPR2, TEDC2, TESK2, TFDP3, TGFB1I1, THOC1, THTPA, TMCO1, TMEFF1, TMEM212, TPTE, TRDN, TTI2, TUBA1A, TUBBP5, UBA1, UBQLN3, USP11, UXT,
VEZF1, VIL1, VPS37A, WDR77, WDR83OS, WIPF1, WNK1, WNT1, XIAP, XKR8, YIPF1, YKT6, ZBP1, ZFR2, ZNF208, ZNF276, ZNF324, ZNF329, ZNF365, ZNF484, ZNF507, ZNF562, ZNF8, ZNF862, ZYX
